# View De-Differentiation Central Nervous GSE118731 4

Organism: Mus musculus
Source: Enrichr library RNAseq Automatic GEO Signatures Mouse
Set type: genes differentially expressed between conditions of a GEO RNA-seq study

Up-regulated or higher (250):
6820431F20Rik, A2m, Abcc9, Ace2, Adam11, Adamts16, Adamtsl1, Alas2, Alpl, Ankef1, Ankfn1, Anpep, Anxa11, Aplnr, Aqp11, Aqp4, Asb18, Atp13a5, Atp1a2, Atp1b2, Atp8a1, Axin2, Bbox1, Bche, Bcl6,
Ca14, Ca4, Ca5a, Camk2n1, Camk4, Cbln3, Ccl21a, Cd59a, Cdk19, Ceacam2, Chgb, Clmn, Cnga1, Cnot6l, Col14a1, Coro2b, Cracd, Dcx, Ddc, Degs2, Deptor, Dixdc1, Dnah7a, Edn3, Efr3b,
Egflam, Hlf, Epb41, Etl4, Fam13c, Fat2, Flvcr2, Fus, Fut8, Fut9, Fyco1, Gabra1, Gipc3, Gkn3, GM10717, GM10718, GM10721, GM10722, GM10800, Gm11805, Gm13835, Gm14741, Gm15466, Gm15710, Gm17229,
GM17305, GM17535, Gm18342, GM21738, Gm21972, Gm28439, Gm29072, Gm45147, Gm4962, Gm6361, Gm6563, Gm6793, Gm7340, Gm7353, Gm7416, Gm9403, Golim4, Gpm6b, Gpr155, Gpr37l1, Gpr85, Grb7, Gria1, Grm3, Gse1,
Gsg1l, Hapln1, Hba-a1, Hba-a2, Hbb-bs, Hbb-bt, Heyl, Higd1b, Hmgcs2, Hrc, Hsd17b11, Hsp25-ps1, Ildr1, Iqsec3, Isyna1, Itih5, Kbtbd11, Kcnc1, Kcnj8, Kcnk3, Kctd12, Kif5a, Kmt2e, Ldlrad3, Lin7a,
Lmntd1, Lnx2, Lrp8, Ltbp4, Ly6c2, Lypd6b, Mamdc2, Mfsd2a, Mlph, mt-Cytb, mt-Nd2, mt-Nd4, mt-Nd5, mt-Nd6, Mtss2, Muc3a, Myo16, Ndnf, Ndst4, Nfam1, Nfia, Nkd1, Nos1, Notum, Nova2,
Nr4a1, Nr4a2, Nrxn2, Nsg2, Ntm, Ntrk3, Olfm5, Or51e1, Palmd, Pcp4l1, Pdxk, Pin4-ps, Plekhh2, Pllp, Plxdc1, Pomc, Pou3f2, Prelp, Prkcb, Prrt4, Ptn, Ptprd, Pvalb, Qki, R3hdm2,
Rab11fip1, Rasgrp4, Rere, Rnf152, RP24-364D22.5, RP24-545I11.1, Rpl17-ps10, Rpl38-ps2, Rps23-ps2, Rps6-ps4, Rps8-ps1, Satb1, Scube2, Sema3c, Sema5a, Serpina10, Serpina1b, Sgpp2, Slc19a3, Slc22a8, Slc26a10, Slc27a6, Slc30a10, Slc35f2, Slc38a11,
Slc38a3, Slc38a5, Slc39a10, Slc39a8, Slc4a1, Slc60a2c, Slc6a20a, Slc6a4, Slc6a6, Slc8a2, Slc9a4, Slc9b2, Slco1c1, Slitrk1, Snap25, Sobp, Sp100, Sphkap, Spock1, Spock2, Srarp, Stra6, Stra8, Stx1b, Sv2b,
Syn3, Syt1, Syt7, Tbx3, Tcf23, Tcf7, Tdrp, Tfap2a, Thra, Tiam1, Tlr12, Tmsb10b, Tnfrsf19, Tril, Ulk4, Usp43, Utp14b-ps1, Vangl2, Vstm2b, Vstm4, Vtn, Wasf3, Wnk2, Zfp366, Zfp36l1

Down-regulated or lower (250):
2200002D01Rik Abcb1b Abcc1 Acads Acot9 Adm Agpat5 Ajuba Ak1 Akr1b8 Aldh1b1 Aldoa Alyref Angpt2 Antxr2 Anxa2 Ap2s1 Apba3 Apex1 Aph1b Aprt Arhgap22 Arrdc3 Arsj Asah1
Atp5f1e Atp5me Atp5mf Atp5mg Aurkaip1 Bax BC004004 Bckdha Bean1 Bin1 Bmper Bst1 Calu Capg Card19 Cav1 Ccdc51 Ccn1 Ccn2 Ccng1 Cct3 Cd109 Cd80 Cdc34 Cdc42ep3
Cdkl1 Cdr2l Cfl2 Chac1 Churc1 Clec11a Commd9 Cox5b Cox7a2 Cox8a Coxfa4l3 Ctps1 Ctsd Dctd Dcxr Ddx28 Ddx49 Dhh Dhrsx Dph2 Dpysl3 Drg2 Dstn Dusp5 Ecscr
Eda2r Eif1a Eif2b5 Eif2s1 Elob Emg1 Emp1 Ercc1 Esd Eva1c Fads3 Fam110c Fez2 Fhl1 Fkbp5 Fst Galk1 Gars1 Gba1 Gdf15 Gipc1 Glipr2 Gm20695 Gm9790 Gm9830
Gpn2 Gpx8 Grpel1 Gsn Gsto1 Gtse1 H2bc4 H6pd Havcr2 Hexa Hmga1 Hmox1 Igf2bp2 Itgb1bp1 Khdrbs3 Lamp1 Lefty1 Lgals1 Litaf Lmna Lox Lpin3 Fez1 Manea Map2k1
Mapkapk3 Marcksl1 Mgmt Mier2 Mob3a Mrpl10 Mrpl2 Mrpl20 Mrpl33 Mrpl45 Mrpl52 Mrpl54 Mrps22 Mthfd2 Nadk Naga Nagpa Ndn Ndufa7 Ndufs5 Nectin2 Ngf Nop2 Nudt22 Odc1
Orai2 Osbpl5 Pawr Pex14 Pfdn1 Pgam5 Pgk1 Pgls Pgm2 Phlda3 Pitpnm1 Pkm Plaur Plin2 Plpp2 Pop7 Ppp1r14b Ppp4c Prdx4 Prmt2ip Prnd Procr Prss23 Psmc3 Psmd8
Pgf Ptgis Rasa4 Rassf7 Rftn1 Rhoc Rhou Rnh1 Ropn1l Rpl13 Rpl27-ps3 Rpl29 Rpl36al Rpl37a Rps18 Rps27l Rps28 Rps29 Rps4l Rras2 Rrp9 S100a10 S100a6 Sat1 Scand1
Scarf1 Sco2 Sdc4 Sdcbp2 Sephs2 Serpinb2 Sesn2 Sfxn1 Sgk1 Shc1 Slc20a1 Slc22a14 Slc35e4 Slc39a14 Smpd3 Smpdl3b Snrpd2 Spon2 Srpx2 Srxn1 Sulf2 Svbp Swi5 Synpo Syt12
Tax1bp3 Me1 Tent5b Tes Tgif1 Thbs1 Tmem43 Tmem47 Tnc Tnfaip2 Tnfrsf12a Trappc6a Trip6 Tsfm Tssc4 Tubb2a Ube2i Uck2 Ugt1a7c Ulbp1 Uqcc2 Wdr1 Yrdc Yy2 Zwint

Study: GSE118731
